AB-16-HE44_0.01uM
Homo sapiens, Harmonizome dataset NIBR DRUG-seq U2OS MoA Box Gene Expression Profiles

Dose=0.01uM, 2-Aminobenzenesulfonamide, Carbonic anhydrase inhibitor targeting CA1, CA3, CA4, CA5A, CA8, CA11, CA5B, CA10 (Novartis, 72894)

Link: https://pubchem.ncbi.nlm.nih.gov/compound/72894
Set type: drug perturbation
Association: gene-drug perturbation associations by differential expression of gene following drug perturbation
Measurement: gene expression by RNA-seq

Increased expression (11):
- ELOB (elongin B)
- LGALS1 (galectin 1)
- C19orf33 (chromosome 19 open reading frame 33)
- ATOX1 (antioxidant 1 copper chaperone)
- UBC (ubiquitin C)
- EIF5AL1 (eukaryotic translation initiation factor 5A like 1)
- PRDX5 (peroxiredoxin 5)
- ROMO1 (reactive oxygen species modulator 1)
- TSPO (translocator protein)
- COX8A (cytochrome c oxidase subunit 8A)
- FES (FES proto-oncogene, tyrosine kinase)

Decreased expression (6):
- LRRC37B (leucine rich repeat containing 37B)
- NFKBIA (NFKB inhibitor alpha)
- SRSF9 (serine and arginine rich splicing factor 9)
- RPL11 (ribosomal protein L11)
- RAB5IF (RAB5 interacting factor)
- PRRC2B (proline rich coiled-coil 2B)
